CEP295
Homo sapiens, Harmonizome dataset CM4AI KOLF21J CRISPRi Gene Perturbation Atlas

centrosomal protein 295kDa.  (NCBI Entrez Gene Database, 85459)

Set type: gene perturbation
Association: gene-gene perturbation associations by differential expression of gene A following perturbation of gene B
Measurement: gene expression by RNA-seq

Increased expression (4):
- GEMIN7 (gem nuclear organelle associated protein 7)
- TSSK3 (testis specific serine kinase 3)
- PPM1J (protein phosphatase, Mg2+/Mn2+ dependent 1J)
- HIVEP3 (HIVEP zinc finger 3)

Decreased expression (3):
VAV3, CHODL, TUBGCP2
